Organism: Mus musculus
Source: Enrichr library HDSigDB Mouse 2021
Set type: gene signatures collected for Huntington's disease research
Resource: https://www.hdinhd.org/

Genes (19):
Nfil3, Hspa1a, Hspb1, C5ar1, Nlrp2, Serpinh1, Rgs1, Zc3h12a, Slc38a5, Ddi2, Tmie, Bag3, Dydc2, Maff, Gprc5a, Stc1, Adm, Hspa1b, Dnajb1

Gene list: Genes Changed In Human Asymptomatic HD Caudate Vs Control GSE129473
Study: GSE129473
